# Corralling Compaction Recovery Plexin-B2 GSE113566 1

Organism: Mus musculus
Source: Enrichr library RNAseq Automatic GEO Signatures Mouse
Set type: genes differentially expressed between conditions of a GEO RNA-seq study

Up-regulated or higher (250):
Rpl21 Lgals3bp Il2rg Snx24 Sgpl1 Gm20775 Rap2b Sgk1 Cd68 Mafk Abca1 Ubox5 Slfn5 Fmn1 Cacna1d Rhbdf2 Slc3a2 Dcstamp Csprs Rabep2 Rell1 Cd244a Oas1g Atg7 Apaf1
Gas2l3 Plau Wdr91 Nrp1 Mdfic Niban2 C3ar1 Cd300lb Atf3 Ints7 Usp12 Pfkfb3 Gnptab Cxcr4 BC100451 Ly9 Abr Dhrs3 Cndp2 Gpr137b Adgb Plaur Arrdc4 Cdk18 Egr1
Plxnc1 Lonrf3 Ccdc57 Atp6v0c Cxcl10 Or14j2 Igf2r Mbd6 Cd200r4 Ch25h Hpse Lyz2 Gm18301 Nup62 Fabp5 Fnip2 Tom1 Dna2 DUSP13 Smg5 St6gal1 Optn Nek5 Axl Gramd1b
Cybb Myo1e Gnpda1 Hcar2 Tor3a Mfsd12 Mapkapk3 Blcap Cnot12 Gla Pygl Rai14 Cd300lf Fn1 Ftl1 Gm19040 Tmem120b Spp1 Sash1 Plek Cd22 Mllt6 Usp18 Fam20c Gba1
Rest Apc-ps1 Acox3 Anpep Zmynd15 Tmem106a Ddhd1 Bcl2l1 Lipa Gm7497 Plin2 Naglu Abcg1 Rab5c Gdpd5 Bcl3 Arl4c Myo5a Gm9821 Enpp1 Uap1l1 Synj2 Lyst Plekhm2 Cpd
Inf2 P2ry2 Cacna1a Etnk1 Rmi1 Ctsl Ifi204 Slc23a2 Slc27a1 Slc38a7 Cpeb2 Igf1 Lgals3 Mcoln2 Hif1a Dgkz Baiap2 Sntb2 Nceh1 Bcl6 Rab11fip5 Sh3pxd2b Osbpl3 Tlr2 Lilrb4a
Plk3 H2-Q5 Gart Chst1 Tns3 Tpcn2 Anxa2 Treml2 Xdh Coro1c Irf7 Capg Szrd1 Ifi205 Ctsb Derl1 Renbp Cxcl16 Hmcn2 Rap2a Stra6l Tecpr1 Nes Cpt1a Ldha
Cotl1 Nlrc3 Fanca Csf1 Ikbke Adam33 Tnfrsf1a Gse1 Scly Nlrc5 Lars2 Mical1 Tent5c Fgr Sh3bp2 Apoe Bhlhe40 Adam9 Nfkbiz Creg1 Ccl3 Fblim1 Lag3 Ctsd Myof
Tnfsf8 Mpeg1 Lrguk Ppfibp1 Dtnbp1 Etl4 Rtcb Cd63 Rasgef1b Rftn1 Colgalt1 Oas1a Rab7b Apobec1 Galns Gpnmb Slc37a2 Vmp1 Lilrb4b B3gnt2 Cspg4 Myo9b Sp100 Aopep Bak1
Susd6 Ercc6 Il1r1 Vps13c Ccl4 Rab32 Zfyve26 Arhgap24 Tnfsfm13 Pfkl Thrap3 Pdcd1 Nab2 Speg Grn Irf8 Itgax Plekhh2 Ptger4 Hgf Arhgap19 Soat1 Iqgap1 Styxl2 Ifih1

Down-regulated or lower (250):
Tll1, Uxt, Thsd7b, Kcnip1, Elapor2, Gm16326, Il6, Tmc7, Gm15881, Adrb2, Abca9, Hrh2, Tslp, Gm7694, Mapk9, Ganc, Gpr158, Nlrp1a, Csrnp3, Gabrq, Asb2, Ralgps1, Adam23, Rimkla, Gdap1,
Slc35f4, Garnl3, Sh3gl2, Cfh, P2ry13, Card6, Gabra5, Sfrp1, Scrn1, Fgf12, Ptprm, N4bp2l1, Prkca, Pcdhgb1, Elovl6, Nav3, Plxna4, Abhd3, Diras2, Eeig2, Pclo, Bend6, Cacnb2, Elmod1, Stambpl1,
Dpy19l3, Klf7, Tubd1, Dcx, Exoc6b, Dmtf1, Ntng1, I830077J02Rik, Dip2b, Agmo, Ca10, Hpgd, Tlr5, Zscan30, Spock3, Clip3, 1700049E17Rik2, D630045J12Rik, Il7r, Klhl14, Cog5, Napb, Hecw1, Cd163, Hcn1,
Cnr1, Scn8a, Dnaja1, Mfsd6, Slc12a5, Smpdl3b, Ano3, Negr1, Gm6745, Cysltr1, Rhobtb1, Snap91, Dgkb, Vps37a, Spata46, Hnmt, Fgf11, Fstl5, BC035044, Siglech, Nova1, Slc6a17, Marchf4, Fhit, Dzank1,
Gm28466, Dock3, Arsk, Ssh2, Plxdc2, Ppp4r4, Clvs1, Edil3, Zfp248, Gpr155, Gria4, Nrip1, Gm15470, Kcnq2, Lyve1, Hmga2, Zfp69, Jakmip2, Gm11653, Ceacam1, Arhgef6, Gna15, Plag1, Cd300ld5, Inca1,
Slc17a6, Stk26, Zmym2, Myo1b, Nipal2, Lrba, Vat1l, Serpini1, Map7d2, Gm8774, Itga9, St8sia3, Rapgef5, St3gal6, Dapp1, Gabrb3, Trim2, Pcdhga1, Gm17048, Map4k5, Kcnip4, Lamtor3l, Cd164, Zfp804a, Qng1,
Cfhr2, Tmem178b, Cntnap2, Gnal, Phactr2, Tanc2, Camk2a, Clec4a2, D7Ertd443e, Pfn2, Abca8b, Tab2, Gstt3, Cep170, Ggt5, P3h2, Gm3883, Gpr165, Rtn1, Slc5a7, Slc40a1, Usp24, Mboat1, Cdh12, Lrrc4c,
P2ry12, Gm3468, Azgp1, 1700024J04Rik, Rnase4, Cnrip1, Gm14410, Upk1b, Tub, Nos1ap, Slit2, Nbea, Sv2c, Rpl30-ps9, Tjp1, Micu3, Rph3a, Tnfsf13b, Gm3029, Nt5c3, Rbfox1, Scn1a, Cask, Enpp5, Gspt1,
Gm38303, Ighm, Kifap3, Pak1, Rasgrp4, Hdgfl3, Gm4787, Gm3739, Gm43933, Fchsd2, Opcml, Fh1, Acsl4, Mgl2, Pten, Osbpl6, Dlg2, Bank1, Gabrg3, Cntn3, Gnao1, Syt1, Pex5l, Tet1, Tuba4a,
Tmc5, Nrarp, Cmya5, Trpc5, Filip1l, Gm16106, Lrig3, Gad1, Ighd, Tm6sf1, Kcnip3, Slc24a2, Hspa4l, Gm18422, Gm14860, Naalad2, Rab9b, Csmd3, Gng2, Pcdhga4, Elmo1, Dock10, Gm8237, Zfyve9, Grin2b

Study: GSE113566
